# CPC005 MCF7 6H-reserpine-10.0

Organism: Homo sapiens
Source: Enrichr library LINCS L1000 Chem Pert
Set type: genes differentially expressed after treatment with a drug or compound
Resource: https://clue.io/

Up-regulated or higher (15):
- ADH5 (alcohol dehydrogenase 5 (class III), chi polypeptide)
- APMAP (adipocyte plasma membrane associated protein)
- APOC4 (apolipoprotein C4)
- APOD (apolipoprotein D)
- ASGR2 (asialoglycoprotein receptor 2)
- ASH1L (ASH1 like histone lysine methyltransferase)
- BRCA2 (BRCA2 DNA repair associated)
- CCKAR (cholecystokinin A receptor)
- CDKN2A (cyclin dependent kinase inhibitor 2A)
- CRBN (cereblon)
- DHRS9 (dehydrogenase/reductase 9)
- DSG2 (desmoglein 2)
- DUSP7 (dual specificity phosphatase 7)
- NAXD (NAD(P)HX dehydratase)
- RPAIN (RPA interacting protein)

Down-regulated or lower (18):
SYT11 APBB2 C1orf35 DDX31 RAI14 ARHGAP25 DMWD DMP1 DDX19A MTCL1 COX7C CDK10 AFF1 VIPAS39 DHRS2 ANO10 ACSBG1 ADAMTS7
